# CPC006 NCIH1836 6H-narciclasine-10.0

Organism: Homo sapiens
Source: Enrichr library LINCS L1000 Chem Pert
Set type: genes differentially expressed after treatment with a drug or compound
Resource: https://clue.io/

Up-regulated or higher (91):
- C1orf54 (chromosome 1 open reading frame 54)
- VIPAS39 (VPS33B interacting protein, apical-basolateral polarity regulator, spe-39 homolog)
- ACTR1A (actin related protein 1A)
- GIN1 (gypsy retrotransposon integrase 1)
- DOCK9 (dedicator of cytokinesis 9)
- AKAP13 (A-kinase anchoring protein 13)
- CHST2 (carbohydrate sulfotransferase 2)
- BAHCC1 (BAH domain and coiled-coil containing 1)
- GUF1 (GTP binding elongation factor GUF1)
- DERA (deoxyribose-phosphate aldolase)
- VAPB (VAMP associated protein B and C)
- CRYGB (crystallin gamma B)
- CEP164 (centrosomal protein 164)
- GTF2E2 (general transcription factor IIE subunit 2)
- LAMA2 (laminin subunit alpha 2)
- CORO1A (coronin 1A)
- FAM234B (family with sequence similarity 234 member B)
- HOXA10 (homeobox A10)
- CYP2D6 (cytochrome P450 family 2 subfamily D member 6 (gene/pseudogene))
- C2 (complement C2)
- KCNK1 (potassium two pore domain channel subfamily K member 1)
- TIMP2 (TIMP metallopeptidase inhibitor 2)
- ACSM1 (acyl-CoA synthetase medium chain family member 1)
- FGF6 (fibroblast growth factor 6)
- BBIP1 (BBSome interacting protein 1)
- CLK2 (CDC like kinase 2)
- AQP1 (aquaporin 1 (Colton blood group))
- PTPN1 (protein tyrosine phosphatase non-receptor type 1)
- ARHGEF17 (Rho guanine nucleotide exchange factor 17)
- TMEM97 (transmembrane protein 97)
- BET1 (Bet1 golgi vesicular membrane trafficking protein)
- FAM124B (family with sequence similarity 124 member B)
- CENPF (centromere protein F)
- ATN1 (atrophin 1)
- ARID5B (AT-rich interaction domain 5B)
- PWP1 (PWP1 homolog, endonuclein)
- KLHL21 (kelch like family member 21)
- GALNS (galactosamine (N-acetyl)-6-sulfatase)
- ARHGAP33 (Rho GTPase activating protein 33)
- NR1H2 (nuclear receptor subfamily 1 group H member 2)
- ESR1 (estrogen receptor 1)
- ARL4D (ARF like GTPase 4D)
- HSPA1A (heat shock protein family A (Hsp70) member 1A)
- DHX29 (DExH-box helicase 29)
- GLRA3 (glycine receptor alpha 3)
- H4C5 (H4 clustered histone 5)
- WFDC2 (WAP four-disulfide core domain 2)
- EHD2 (EH domain containing 2)
- NNT (nicotinamide nucleotide transhydrogenase)
- FHL2 (four and a half LIM domains 2)
- HSF1 (heat shock transcription factor 1)
- PPP1R17 (protein phosphatase 1 regulatory subunit 17)
- JAKMIP2 (janus kinase and microtubule interacting protein 2)
- PIK3C2B (phosphatidylinositol-4-phosphate 3-kinase catalytic subunit type 2 beta)
- GNAS (GNAS complex locus)
- ETF1 (eukaryotic translation termination factor 1)
- CYSLTR2 (cysteinyl leukotriene receptor 2)
- ARHGAP32 (Rho GTPase activating protein 32)
- LRP3 (LDL receptor related protein 3)
- COL13A1 (collagen type XIII alpha 1 chain)
- FAM13B (family with sequence similarity 13 member B)
- AASS (aminoadipate-semialdehyde synthase)
- ANKRA2 (ankyrin repeat family A member 2)
- DNAAF2 (dynein axonemal assembly factor 2)
- CCL25 (C-C motif chemokine ligand 25)
- FCAR (Fc alpha receptor)
- ADAMTS7 (ADAM metallopeptidase with thrombospondin type 1 motif 7)
- AXIN1 (axin 1)
- JADE2 (jade family PHD finger 2)
- MPC2 (mitochondrial pyruvate carrier 2)
- AMACR (alpha-methylacyl-CoA racemase)
- ATXN10 (ataxin 10)
- CYP4A11 (cytochrome P450 family 4 subfamily A member 11)
- ASCL3 (achaete-scute family bHLH transcription factor 3)
- ITGA2B (integrin subunit alpha 2b)
- BCL7A (BAF chromatin remodeling complex subunit BCL7A)
- HOMER2 (homer scaffold protein 2)
- PTPRF (protein tyrosine phosphatase receptor type F)
- IFT122 (intraflagellar transport 122)
- EI24 (EI24 autophagy associated transmembrane protein)
- OGFRL1 (opioid growth factor receptor like 1)
- RBKS (ribokinase)
- CCNK (cyclin K)
- FCGR2A (Fc gamma receptor IIa)
- REG1CP (regenerating family member 1 gamma, pseudogene)
- APOE (apolipoprotein E)
- CBR3 (carbonyl reductase 3)
- CASKIN2 (CASK interacting protein 2)
- GOLGA2 (golgin A2)
- GABRG2 (gamma-aminobutyric acid type A receptor subunit gamma2)
- COPZ2 (coat protein complex I subunit zeta 2)

Down-regulated or lower (74):
ACTL7A ALDOA CD2BP2 ABHD6 AMPD1 GPNMB HOXD10 GOLGA1 PUM2 CNTLN GRB10 PRKCI ANXA11 ESRRA TM2D3 CDH4 IGHM EML3 GPER1 ADRB3 DRAM1 AP3S2 CEACAM3 IDUA ATP5MJ
CLSTN1 PRB1 SLC35F6 COL19A1 CTSD ERN2 CBLB DENR ATP8B2 CENPC GAPDH GABRR2 HEG1 DNAH17 ZNF586 CIB2 EID1 DECR2 LDAH ABHD2 GRN TRMT5 HFE CACTIN TBP
DICER1 ASB8 ZNF148 LINC03124 LOC1720 ARID1A BCL6 HADHA IKBKE DOCK6 CLEC1B G3BP2 DDX27 ATAD2 FADS2 PPIG BIRC3 ATP9A PTGER4 NRIP1 RRP8 DNAJC4 ADCK2 DHRS2
